Organism: Homo sapiens
Source: Harmonizome dataset Tahoe Therapeutics Tahoe 100M Perturbation Atlas
Set type: drug perturbation
Association: gene-drug perturbation associations by differential expression of gene following drug perturbation
Measurement: gene expression by RNA-seq

Increased expression (100):
- VEGFA (vascular endothelial growth factor A)
- NDRG1 (N-myc downstream regulated 1)
- PLEC (plectin)
- MYH9 (myosin heavy chain 9)
- BHLHE40 (basic helix-loop-helix family member e40)
- PABPC1 (poly(A) binding protein cytoplasmic 1)
- FN1 (fibronectin 1)
- G0S2 (G0/G1 switch 2)
- EEF2 (eukaryotic translation elongation factor 2)
- GRB10 (growth factor receptor bound protein 10)
- MAL2 (mal, T cell differentiation protein 2)
- HNRNPA1 (heterogeneous nuclear ribonucleoprotein A1)
- LAMB3 (laminin subunit beta 3)
- UPP1 (uridine phosphorylase 1)
- NAMPT (nicotinamide phosphoribosyltransferase)
- TNIP1 (TNFAIP3 interacting protein 1)
- LAMC2 (laminin subunit gamma 2)
- ARRDC3 (arrestin domain containing 3)
- RACK1 (receptor for activated C kinase 1)
- FNDC3B (fibronectin type III domain containing 3B)
- FAM13A (family with sequence similarity 13 member A)
- ELL2 (elongation factor for RNA polymerase II 2)
- NFKBIZ (NFKB inhibitor zeta)
- TSC22D2 (TSC22 domain family member 2)
- MAP4K4 (mitogen-activated protein kinase kinase kinase kinase 4)
- KRT18 (keratin 18)
- COPA (coat protein complex I subunit alpha)
- MSN (moesin)
- UBA6 (ubiquitin like modifier activating enzyme 6)
- RPL3 (ribosomal protein L3)
- NFKBIA (NFKB inhibitor alpha)
- EGR1 (early growth response 1)
- HUWE1 (HECT, UBA and WWE domain containing E3 ubiquitin protein ligase 1)
- TFG (trafficking from ER to golgi regulator)
- FOSL1 (FOS like 1, AP-1 transcription factor subunit)
- QKI (QKI, KH domain containing RNA binding)
- DUSP10 (dual specificity phosphatase 10)
- AHDC1 (AT-hook DNA binding motif containing 1)
- YBX1 (Y-box binding protein 1)
- EEF1A1 (eukaryotic translation elongation factor 1 alpha 1)
- PPDPF (pancreatic progenitor cell differentiation and proliferation factor)
- ANXA5 (annexin A5)
- TRA2B (transformer 2 beta homolog)
- P4HB (prolyl 4-hydroxylase subunit beta)
- HSPA8 (heat shock protein family A (Hsp70) member 8)
- FLNA (filamin A)
- DHX15 (DEAH-box helicase 15)
- RAD23B (RAD23 nucleotide excision repair protein B)
- EIF3E (eukaryotic translation initiation factor 3 subunit E)
- KMT2E (lysine methyltransferase 2E (inactive))
- RAD21 (RAD21 cohesin complex component)
- TMED2 (transmembrane p24 trafficking protein 2)
- PTP4A2 (protein tyrosine phosphatase 4A2)
- MED15 (mediator complex subunit 15)
- ANXA1 (annexin A1)
- NUP58 (nucleoporin 58)
- PLAU (plasminogen activator, urokinase)
- ABTB2 (ankyrin repeat and BTB domain containing 2)
- RBPJ (recombination signal binding protein for immunoglobulin kappa J region)
- NONO (non-POU domain containing octamer binding)
- CCNL1 (cyclin L1)
- MARCHF6 (membrane associated ring-CH-type finger 6)
- NUMA1 (nuclear mitotic apparatus protein 1)
- SF3B1 (splicing factor 3b subunit 1)
- ELF3 (E74 like ETS transcription factor 3)
- LRATD2 (LRAT domain containing 2)
- WTAP (WT1 associated protein)
- MXD1 (MAX dimerization protein 1)
- FLNB (filamin B)
- DHX9 (DExH-box helicase 9)
- MKI67 (marker of proliferation Ki-67)
- TRIO (trio Rho guanine nucleotide exchange factor)
- RPLP0 (ribosomal protein lateral stalk subunit P0)
- PPARD (peroxisome proliferator activated receptor delta)
- ERRFI1 (ERBB receptor feedback inhibitor 1)
- FEM1C (fem-1 homolog C)
- DBN1 (drebrin 1)
- RNF145 (ring finger protein 145)
- HNRNPH1 (heterogeneous nuclear ribonucleoprotein H1)
- SREBF2 (sterol regulatory element binding transcription factor 2)
- ANXA2 (annexin A2)
- MAP4K5 (mitogen-activated protein kinase kinase kinase kinase 5)
- LENG8 (leukocyte receptor cluster member 8)
- ARL5B (ARF like GTPase 5B)
- SLC2A1 (solute carrier family 2 member 1)
- TMED9 (transmembrane p24 trafficking protein 9)
- HSP90B1 (heat shock protein 90 beta family member 1)
- PLP2 (proteolipid protein 2)
- RPS10 (ribosomal protein S10)
- DDIT4 (DNA damage inducible transcript 4)
- SEMA3B (semaphorin 3B)
- LUC7L3 (LUC7 like 3 pre-mRNA splicing factor)
- WAC (WW domain containing adaptor with coiled-coil)
- B2M (beta-2-microglobulin)
- PJA2 (praja ring finger ubiquitin ligase 2)
- PPP1R15A (protein phosphatase 1 regulatory subunit 15A)
- GARS1 (glycyl-tRNA synthetase 1)
- SPAG5 (sperm associated antigen 5)
- HMGB2 (high mobility group box 2)
- SPTBN1 (spectrin beta, non-erythrocytic 1)

Decreased expression (100):
UBC, HSPA5, GAPDH, TMSB10, ITGA2, HSP90AA1, AHNAK, POTEF, S100A6, PTMA, ENO1, PARP14, LPP, FBXO32, YWHAZ, EXT1, IFI27, HSP90AB1, TPT1, LDHA, RPS27A, IFI6, NPM1, LIMCH1, CCND1,
EFNA5, IFI16, RAB11FIP1, ZSWIM6, ZBTB20, EPCAM, VIM, STAT1, WSB1, CTNNA1, CD2AP, TPM4, RPLP2, MAP4, MAP1B, AP3B1, RNF213, DSG2, RBM25, RPS24, TM4SF1, DDX60, LMO7, EIF2AK2, PCBP2,
SOX4, MDK, ERO1A, INPP4B, SMURF1, PDIA4, FTL, F11R, IFITM1, DDX60L, SAMD4A, CD55, ATP1B1, OAS3, IFIH1, RBM47, ANKIB1, RAD51B, IFIT3, SDC4, FBXO34, MYO1E, IFITM3, RHOA, CTNND1,
ARID4B, ERBIN, BMPR2, RPS29, HLA-A, NF1, HLA-E, FHIT, ETV6, GNAS, ARHGEF3, SPDYA, RPS25, GOLGB1, MYL6, ARHGAP5, RPLP1, FRMD5, BZW1, ISG15, CSTB, MX2, ARB2A, RPS13, BLZF1

Gene set: Cyclosporin A_NCI-H2347
Cyclosporin A perturbation in NCI-H2347 cell line (Tahoe Therapeutics)
